Organism: Homo sapiens
Source: Enrichr library Proteomics Drug Atlas 2023
Set type: proteins whose abundance changes after treatment with a compound
Resource: https://www.nature.com/articles/s41587-022-01539-0

Up-regulated or higher (147):
CASC3, SMTN, LTBR, ECT2, STK17B, CDKN1A, PAH, HSBP1, THBS1, ANLN, KIF2C, ARHGAP19, ITM2B, PRC1, KDELR1, HJURP, CILP2, INCENP, PPP1R15A, MORF4L2, C7, CCN1, MAP3K1, CBR1, NR4A1,
FBRS, KIF20A, RND3, CST3, C1QTNF3, KDELR3, PPCDC, ZNF8, BTBD3, SLC35F2, TROAP, ASPM, RBX1, FSTL3, IGFBP3, KMT5A, PIP, PRG4, CCN2, QSOX1, LAMA1, TIMP3, LCP1, KIFC1, MGLL,
CLU, AURKA, KIF11, CPA4, TDG, TNFRSF12A, IFFO2, PSMD4, BIRC5, IFRD1, COL12A1, APOE, TIMP2, BRD10, NR4A2, JUN, PRSS23, KIF23, RGS3, TNFSF9, MDM2, COL14A1, PCSK9, TP53, UBE2S,
CDT1, CCNB1, TMOD2, NDUFA11, SHQ1, AGPAT4, ARHGAP11A, TIMP1, MNX1, SGO2, DNAH12, THBS2, HAL, PDGFA, CHRD, MAP4K4, CCDC158, RAB26, STC2, AURKB, VTN, MAGEA12, TK1, IGFN1, DLGAP5,
DEPDC7, NCOA1, SPDL1, HMCN1, DOCK11, RNASE4, CDCA2, RNF149, TOP2A, ABHD17C, TAGLN, CENPE, SERPINE1, AKR1C3, IGFBP6, IGFBP2, UBXN2B, CREBZF, TNFRSF10D, ADM, KIF18A, SHCBP1, ZG16B, WDR6, CKAP2,
FHL1, SHC4, SERPINE2, HS6ST2, CST6, F5, HBA1, TPX2, PTTG1IP, TRIM9, FN1, CDCA8, F2, GAS2L3, RBAK, FSIP2, PLK1, H1-0, CENPF, SPINT2, CKS2, KPNA2

Down-regulated or lower (148):
ATF6B, RRP36, GATA6, DDX49, VHL, DERPC, UHMK1, EHBP1, FAM204A, TOX2, ZDHHC5, CASP8AP2, SYBU, CEP78, UBL5, FAM117A, CCDC137, DUSP6, KANK2, SPIN4, SDC1, SEMA6B, AKAP6, KLF3, ONECUT3,
TTLL5, UPF3A, SLC2A4RG, ALKBH5, MCL1, SPICE1, ZNF22, CRIPT, IER5, LIMCH1, TRAF7, ZNF664, TACC1, UTP11, TRAF5, BCAP29, MSANTD4, ALMS1, ZNF449, TYW2, FBXO33, CYP24A1, PROSER3, ZNF184, DHX37,
H3C1, RGPD8, DDX10, FAM199X, RGPD5, ENC1, CMAS, RRM2, DBNL, PITPNM1, ATF6, EXO1, ERN1, INAVA, ISG20L2, ARL6IP6, NIN, CDC42EP3, DDX24, ZCCHC9, ATAD2, SCARA3, PDLIM2, TLE1, S100PBP,
RHOBTB3, MAST3, PDE3B, ATXN2, USP37, PTBP1, NIFK, SINHCAF, CCDC71, PPP1R15B, SEMA4D, SLF2, DDX56, TBC1D32, CCNA2, TCTN3, TPGS1, CEP85, WEE1, SENP1, HMBOX1, CKAP2L, WDR46, FBXO5, FZR1,
ENO1, JPT1, MTMR4, DIXDC1, ANKMY2, SNX8, SCNN1A, JOSD1, MCC, SRFBP1, CEP68, ZNF428, FNIP1, HOXB4, ABHD17A, TBC1D30, ATF7, PPL, NOC3L, ZNF770, PDCD11, NEK2, PNPLA2, IFI30, RBM28,
PLIN2, ODC1, MAZ, FNDC3B, FAM161A, CCDC112, DMWD, SUN2, KMT5C, PIAS3, PTK7, SELENOS, DUSP11, FAR1, FOXO1, CLSPN, MTUS1, GBF1, DDX52, RRBP1, RAB11FIP4, BMS1, ESCO2

Gene list: G-1
